# Huntington's disease DOID-12858 mouse GSE3248 sample 727

Organism: Mus musculus
Source: Enrichr library Disease Perturbations from GEO
Set type: genes differentially expressed in disease samples or models against controls
Resource: http://www.ncbi.nlm.nih.gov/geo/

Up-regulated or higher (354):
Meg3, Ccnl2, Pura, Top1, Marcks, Jund, Rab18, Ap2m1, Kcnk1, Mypop, Rpl41, Ppp2r5c, Ppp2r1a, Syt11, Clptm1, Ubr4, Rnaset2a, Copb1, Polr2m, C1qa, Tcf4, Adgrl1, Tubb3, Atp6v1b2, Thra,
Zwint, Anp32a, Trak1, Pafah1b1, Rad21, B4galt6, Akr1a1, Csnk1g2, Dnajc7, Safb, Tbca, Cnot1, Pgrmc1, Pum2, Tab2, Tuba1b, Eef1a1, Gng3, Fos, Gtf2i, Trim28, Zmynd11, Arf1, Sqstm1, Rap1gds1,
Gabrg2, Ddx5, Dynll2, Ctbp2, Chuk, Rpl37, Hif1a, Glg1, Zfp871, Acly, Alg2, Prpsap1, Kmt2a, Rpl13, Gapdh, Ran, GM19491, Ank3, Scg5, Tubb2a, Nisch, Cdc42, Plekhb2, Snap47, Eif1b,
Uchl1, Dctn1, Crebbp, Cplx1, Rps23, Unc119b, Marchf7, Syp, Gorasp2, Cyfip2, Itm2c, Dpf2, Sec61a2, Ypel3, Slc22a17, Mecp2, Hikeshi, Retreg1, Mycbp2, Epc1, Dvl1, Eps15, Supt6, Rps16-ps2, Tagln3,
Manf, Tuba1c, Apoe, Srsf11, Chchd10, Ubtf, Tspyl4, Hnrnph1, Erdr1x, Rpl21, Eif4a2, Mfn1, Eif2s3y, Numa1, Basp1, Yipf4, Puf60, Stmn1, Rac1, Rhob, Paip2, Rnf11, Calm1, Ssrp1, Spock2,
Ncam1, Brox, Hint1, Plk3, Tmem259, Spp1, Hivep2, 2310061I04Rik, Psma3, Chgb, Gm11847, Mxi1, Ube2b, Ctsd, Mprip, Rpl10, Wbp2, Gfap, Dcaf12, Wsb1, Tuba1a, Astn1, Lamp1, Cltc, Actb,
Ptov1, Gpr37l1, Rtn1, Rpl6, Anapc5, Arxes2, Phyh, Spop, Klf13, Ppm1a, Gm6570, Rgl2, Rnasek, Gdi1, Ralbp1, Gnb2, Usp48, Hspa8, Hspa5, Galnt2, Acot7, Ociad1, Ndufb7, Aebp2, Hsp90b1,
Ubb, Rpl27a, Morf4l2, Mxd4, Selenot, Cd99, Gabarapl1, Hdac5, Bnip3l, Cxxc1, Txnl4a, Sumo1, Zc3h11a, Pkd2, Sar1a, Adarb1, Gnas, Jak1, Rpl7a, Fbl, H3f3b, Ewsr1, Jmjd6, Ube2r2, Aqp4,
Ctnnd2, Tmsb4x, Btf3, Atad2b, Usp34, Ece1, Herc1, Ndufa5, Tubb5, Cbx4, Calm3, Calb2, Add1, Rnf141, Prkaca, Atxn10, Sf3a2, Zfr, Kmt2e, Mlf2, Ywhaz, Hmgn1, Psmd1, Npepps, Tmsb10,
Surf4, Prnp, Xbp1, Mt2, Bub3, Prepl, Adprh, Uncx, Leng8, Arl2bp, Tyms-ps, Hprt1, Ptp4a1, Pcsk1n, Papss1, Ctnnb1, Rpl5, Ppp2r2b, Rps27rt, Morf4l1, Atp6v0c, Psma6, Mapt, Nav2, Gaa,
Psma4, Sptbn1, Rnf10, Agpat5, Snx3, Hdac6, Psmc6, Slc4a3, GM20341, Ank, Gtpbp2, Vamp2, Rpl37a, Syt1, Clcn4, Ppp2cb, Peg3, Tro, Atp6v1e1, Ubl5, Thrap3, Arhgdia, Igf1r, Psat1, Bmi1,
Nudt3, Rufy3, Ilkap, Phpt1, Rpl8, Flot1, Rtn3, Ncor1, Hsbp1, Rundc3a, Eef1a2, Ndfip1, Arhgap39, Mapk8ip3, Pxk, Trir, Necap1, Srsf5, Gsk3a, Eif1, Atp6v0b, Dennd5a, Pabpn1, Cnbp, Xpr1,
Pdgfa, Aamp, Elob, Prkar1b, Psmb3, Actr3, Psmc2, Hsp90ab1, Srsf6, 2610005L07Rik, Rpl19, Eif3c, Mt1, Eef2, Spred2, Polr2a, Srrt, Mrpl27, Extl3, Pax6, Tspan7, Pcbp1, Tpi1, Clk1, Sgta,
Grina, Gm3724, Lrp1, Gnai2, Fam32a, Ddx17, Dync1i1, Pdia3, Prkar1a, Ccdc186, Acyp2, Ftl1-ps2, Ppia, Rnf14, Rps3a1, Sft2d1, Rplp1, Rnf208, Sumo3, Rps6, Igsf10, Slc6a15, Reln, Akr7a5, Mtch2,
Mff, Acaa1a, Grcc10, Myt1

Down-regulated or lower (246):
Hsp90aa1, Atp5mj, Slc6a1, Scoc, Vti1b, Itpr1, Olfm1, Ttr, Rps7, Ndrg2, LOC67527, Dscaml1, Slc27a1, Ckb, Ctrb1, Dbndd2, Eno2, Sox2, Enpp2, Tmem119, Atp2b2, Gm4983, Hnrnpdl, Nrep, Tuba4a,
Rpl23a, Nptn, Ufd1, Dynlrb1, Jtb, Cog6, Dap, Ywhah, Tubb4a, Cox5b, Xist, Washc2, Csf1r-ps, Sema7a, Inpp5a, Micos10, Atp2a3, Hopx, Atp2a2, Cerk, En2, Atp6v1g1, Btf3l4, Ghitm, B2m,
Snrp1c-ps2, Map1lc3b, Selenof, Aco2, Lgi4, Polr2l, Rmdn3, Rps18-ps6, Camk2b, Pcp4, Capns1, Mpp3, Lhx1, Cdk16, Vsnl1, Aldoc, Glo1, Arl6ip1, Tomm7, Trmt1, Wsb2, Thy1, Atp5f1c, Hmgcs1, Cox6c,
Slc1a6, Nfic, Gm15772, Rplp0, Bcar1, Pfdn2, Pip4p2, Rbm3, Zdhhc14, Gabra6, Kcnma1, Sncb, Ca8, Uqcrq, Laptm4a, Snrk, Cox6a1, Hspa9, Akap1, Mbp, Kctd12, Fgf1, Cox7b, Fbxw2, Tpt1,
Napa, Actg1, Itm2b, Dao, Sptbn2, Ca2, Slc12a2, Glrb, Cyc1, Atl2, Htra1, Eif4g3, Rps11, Eif5, Stxbp1, Ybx1, Matr3, Ccndbp1, Cstb, Pagr1a, Ifi27, Rps10, Ppp3ca, Sparc, Kitl,
H1f0, Mir686, Hbb-b1, Uqcrh, Cycs, Rgs8, Tango2, 2900097C17RIK, Fth1, Ndufb3, Ndufa3, AI506816, Nptx1, Mgst3, Cox17, Scn1b, Slc20a1, Cpe, Itfg1, Mpp1, Dnm1, Inppl1, Ppp1cc, AI118078, Ndufb8,
Rasgrf1, Gpx4, Thrsp, Edf1, Ndrg4, Itih3, Penk, Mfge8, Atp5mk, Ina, Syt4, Calb1, Pvalb, Slc25a4, Btbd3, Fasn, Gabbr1, Bsg, Hba-a1, Snap25, Cirbp, Acyp1, Srsf2, Ifit3, Sdhaf1,
Neurod1, Syt2, Pnrc2, Atp1b3, Pcsk6, Kcnd2, Mybpc3, Sparcl1, Rnf19b, Nab2, Fam107b, Cck, Cystm1, Rps2, Ndrg1, Grid2, Ubc, Prkcg, Scn1a, Nnat, Gatm, Nsg1, Ptprr, Rsrp1, Cacna1g,
Strn3, Skp1, Gad1, Mapk12, Faap20, Id2, Ppp1r17, Gstm1, Pcbp4, Pcp2, Cox7c, Ptgds, Etv1, Pnkd, Dctn6, Ndufa7, Sptan1, Dlgap4, Psd, Klc2, Mobp, Grin2c, Kit, Tspan9, Adgrb1,
Ndufb5, Atp5c1-ps, Homer3, Inpp4a, Prkcd, Plp1, Alad, St8sia5, Ndufa9, Edem3, Slc32a1, H2bc4, Jph3, Cbln1, Hpcal1, Dipk1b, Serpini1, Cxxc5, Dynlt1a, Dusp1, Rtn4

Study: GSE3248
